JPH3
Homo sapiens, CM4AI KOLF21J CRISPRi Gene Perturbation Atlas, Harmonizome

Up-regulated genes (249):
ZNF75A IL37 LYST LGALS4 PDZRN4 RNF222 MS4A3 SCT CACNG3 CD1D CARD18 SHISA3 BNC1 COXFA4L2 RPE65 GPRASP3 C1QL2 LBHD1 TLE6 TREH PPIL4 AQP6 WDR31 RRAS2 MAPK3
TCAF2 RNF227 KLK12 PCDHAC2 TMEM179 ASCL1 ORM2 HES3 MYO1A SPN RAB36 LRRC24 ETFRF1 TAL2 PLA2G4D PDC P2RX2 NLRP2 GP1BB KIAA1217 FAM8A1 ZNF837 SLC15A5 SEMA4B RNF113B
TGM1 ZNF462 SPINK9 GFRA3 TSC22D2 LYPD5 KCNE4 CLEC20A BTG1 PTGES3L ANKRD31 NLRP14 PDCD1LG2 TGS1 SF3B2 PCSK1 PIK3C2B DLL4 CD36 CFHR2 TEX52 BNIP1 CYP4Z1 REP15 MCRIP1
B4GALT4 ENPP6 MEIG1 HSPB2 NIBAN3 HK3 ITGAL THBS4 RARRES1 CHTF8 MORC1 PIK3C2G PLB1 SMIM17 PPP1R12A CFAP100 ABCA13 PLIN4 TTLL13 CHI3L2 BEND5 APOBEC4 FAM219A RPS11 LGALS14
C1orf198 NRP1 ENTPD3 SNX19 CDCP2 F10 SEMA4G TMCO1 C1orf162 DEFB134 APOBEC3G ATP5ME THBD GHDC TMPRSS5 SRGAP2B C8B OPRL1 PRB1 SVOP TMEM175 P2RX7 AIPL1 DLK2 MLC1
APEX2 PLGLB1 S100A14 GNAT3 FADS2 FKBP6 ACVR2A MATCAP2 GUCY2D MESP1 MAB21L3 KLRK1 COX7A1 GBP6 IGFL4 ZNF716 TSSK4 PABPC1L2A CD300A FZD9 L1CAM LHX5 SCNN1B HRH4 GGN
MSR1 CHADL GH2 ENKUR PNLIPRP3 THG1L LOC124903233 SUZ12 IZUMO4 ERVFRD-1 ZNF253 RANBP3L ERMP1 NRN1 MTFR1L KCNS1 ANGPTL6 OR2A12 CCR9 SLC16A6 NTNG2 ARFGEF3 HIC1 SLC23A1 CLCNKA
EPB42 SNIP1 SERPINE1 DDIT4 KLLN IL17REL TMEM132A KLHL15 OR13C3 ISCU REELD1 PPP1R3C ZACN CERS5 TEX26 SPMIP3 PRG2 NPSR1 H1-6 MYH10 CD37 INSRR BTN1A1 IL40 RPL34
PGBDF SHE SLC7A9 PRR4 OPRK1 MIXL1 PGAM4 MFAP4 OXCT2 B3GNT4 PPDPFL ZPBP OR6X1 CEACAM16 PES1 CPLX3 HES5 CERS3 OR56A1 TMIGD1 SHD CRACDL SIK2 BTBD16 BMP5
PADI4 CTSF CCDC198 OLAH PRDM7 REC114 PLSCR5 MAB21L1 ADGRL4 CCDC83 LTB PKD1 RABEP2 SOWAHC CHD5 ROPN1B RASGRP3 MCCD1 ZFHX4 MTARC1 ARHGAP20 STING1 MRM3 LRRC31
